Set: CPC014 A549 6H-km 00927-10.0
Species: Homo sapiens
Database: Enrichr library LINCS L1000 Chem Pert
Set type: genes differentially expressed after treatment with a drug or compound
Resource: https://clue.io/

Up-regulated or higher (133):
- ACOX3 (acyl-CoA oxidase 3, pristanoyl)
- ADAMTS7 (ADAM metallopeptidase with thrombospondin type 1 motif 7)
- ADH5 (alcohol dehydrogenase 5 (class III), chi polypeptide)
- ADRB3 (adrenoceptor beta 3)
- AGL (amylo-alpha-1,6-glucosidase and 4-alpha-glucanotransferase)
- ALAD (aminolevulinate dehydratase)
- AMDHD2 (amidohydrolase domain containing 2)
- ANKRA2 (ankyrin repeat family A member 2)
- ANKRD10 (ankyrin repeat domain 10)
- ANKRD36BP2 (ankyrin repeat domain 36B pseudogene 2)
- APC (APC regulator of Wnt signaling pathway)
- APOE (apolipoprotein E)
- ARHGAP28 (Rho GTPase activating protein 28)
- ARHGAP33 (Rho GTPase activating protein 33)
- ARHGAP35 (Rho GTPase activating protein 35)
- ARID1A (AT-rich interaction domain 1A)
- ARID5B (AT-rich interaction domain 5B)
- ARL6IP1 (ARL6 interacting reticulophagy regulator 1)
- ART1 (ADP-ribosyltransferase 1)
- ATP2B2 (ATPase plasma membrane Ca2+ transporting 2)
- ATP2B3 (ATPase plasma membrane Ca2+ transporting 3)
- ATP6V0A2 (ATPase H+ transporting V0 subunit a2)
- ATXN2L (ataxin 2 like)
- AURKA (aurora kinase A)
- BAIAP2 (BAR/IMD domain containing adaptor protein 2)
- BAP1 (BRCA1 associated deubiquitinase 1)
- BCLAF1 (BCL2 associated transcription factor 1)
- C11orf71 (chromosome 11 open reading frame 71)
- CA12 (carbonic anhydrase 12)
- CA4 (carbonic anhydrase 4)
- CA5BP1 (carbonic anhydrase 5B pseudogene 1)
- CACNA1B (calcium voltage-gated channel subunit alpha1 B)
- CALM3 (calmodulin 3)
- CAPN10 (calpain 10)
- CCDC59 (coiled-coil domain containing 59)
- CCKBR (cholecystokinin B receptor)
- CCL25 (C-C motif chemokine ligand 25)
- CCNA1 (cyclin A1)
- CCR9 (C-C motif chemokine receptor 9)
- CD44 (CD44 molecule (IN blood group))
- CDC40 (cell division cycle 40)
- CDKN1C (cyclin dependent kinase inhibitor 1C)
- CDKN2A (cyclin dependent kinase inhibitor 2A)
- CEP290 (centrosomal protein 290)
- CHRDL1 (chordin like 1)
- CIAO3 (cytosolic iron-sulfur assembly component 3)
- COCH (cochlin)
- COPZ2 (coat protein complex I subunit zeta 2)
- CREBL2 (cAMP responsive element binding protein like 2)
- CRISP1 (cysteine rich secretory protein 1)
- CTNNA1 (catenin alpha 1)
- CYP51A1 (cytochrome P450 family 51 subfamily A member 1)
- DBH (dopamine beta-hydroxylase)
- DNAAF2 (dynein axonemal assembly factor 2)
- DNASE1L3 (deoxyribonuclease 1L3)
- DR1 (down-regulator of transcription 1)
- DSN1 (DSN1 component of MIS12 kinetochore complex)
- DST (dystonin)
- DSTN (destrin, actin depolymerizing factor)
- ECH1 (enoyl-CoA hydratase 1)
- EI24 (EI24 autophagy associated transmembrane protein)
- EIF4E2 (eukaryotic translation initiation factor 4E family member 2)
- EN1 (engrailed homeobox 1)
- EPHA3 (EPH receptor A3)
- EPOR (erythropoietin receptor)
- ETV2 (ETS variant transcription factor 2)
- FAM168B (family with sequence similarity 168 member B)
- FBXL12 (F-box and leucine rich repeat protein 12)
- FGF5 (fibroblast growth factor 5)
- FRY (FRY microtubule binding protein)
- GADD45A (growth arrest and DNA damage inducible alpha)
- GFAP (glial fibrillary acidic protein)
- GHR (growth hormone receptor)
- GLO1 (glyoxalase I)
- GNB5 (G protein subunit beta 5)
- GPR107 (G protein-coupled receptor 107)
- GRIN2A (glutamate ionotropic receptor NMDA type subunit 2A)
- GTSE1 (G2 and S-phase expressed 1)
- GZMA (granzyme A)
- HCG4B (HLA complex group 4B)
- HDAC6 (histone deacetylase 6)
- HEMK1 (HemK methyltransferase 1, mitochondrial release factors N(5)-glutamine)
- HERC6 (HECT and RLD domain containing E3 ubiquitin protein ligase family member 6)
- HFE (homeostatic iron regulator)
- HNF4G (hepatocyte nuclear factor 4 gamma)
- HOMER2 (homer scaffold protein 2)
- HTATSF1 (HIV-1 Tat specific factor 1)
- IGHA1 (immunoglobulin heavy constant alpha 1)
- IGHM (immunoglobulin heavy constant mu)
- ITIH3 (inter-alpha-trypsin inhibitor heavy chain 3)
- JPT2 (Jupiter microtubule associated homolog 2)
- KIF18B (kinesin family member 18B)
- KLHL35 (kelch like family member 35)
- LAP3 (leucine aminopeptidase 3)
- MAMLD1 (mastermind like domain containing 1)
- MAP3K4 (mitogen-activated protein kinase kinase kinase 4)
- MPC2 (mitochondrial pyruvate carrier 2)
- NABP1 (nucleic acid binding protein 1)
- NNT (nicotinamide nucleotide transhydrogenase)
- NOS3 (nitric oxide synthase 3)
- NPRL2 (NPR2 like, GATOR1 complex subunit)
- OGFOD1 (2-oxoglutarate and iron dependent oxygenase domain containing 1)
- OSGIN1 (oxidative stress induced growth inhibitor 1)
- P4HTM (prolyl 4-hydroxylase, transmembrane)
- PAGR1 (PAXIP1 associated glutamate rich protein 1)
- PDS5A (PDS5 cohesin associated factor A)
- PKP3 (plakophilin 3)
- PLS1 (plastin 1)
- PPIL2 (peptidylprolyl isomerase like 2)
- PRCP (prolylcarboxypeptidase)
- PSMA7 (proteasome 20S subunit alpha 7)
- PSPH (phosphoserine phosphatase)
- PTPRF (protein tyrosine phosphatase receptor type F)
- PWP1 (PWP1 homolog, endonuclein)
- RAB11FIP2 (RAB11 family interacting protein 2)
- RAMP2 (receptor activity modifying protein 2)
- TCP11L1 (t-complex 11 like 1)
- TLCD3A (TLC domain containing 3A)
- TMEM97 (transmembrane protein 97)
- TRIM13 (tripartite motif containing 13)
- UBE2C (ubiquitin conjugating enzyme E2 C)
- UBQLN2 (ubiquilin 2)
- UTP14A (UTP14A small subunit processome component)
- VCAM1 (vascular cell adhesion molecule 1)
- XPNPEP1 (X-prolyl aminopeptidase 1)
- ZNF10 (zinc finger protein 10)
- ZNF783 (zinc finger protein 783)
- ZNF79 (zinc finger protein 79)
- ZNHIT2 (zinc finger HIT-type containing 2)
- ZNHIT6 (zinc finger HIT-type containing 6)
- ZSCAN12 (zinc finger and SCAN domain containing 12)
- ZYX (zyxin)
- ZZEF1 (zinc finger ZZ-type and EF-hand domain containing 1)

Down-regulated or lower (101):
ANK2, PAPPA2, CFLAR, CD81, GLS, EYA2, ADCK2, JMJD7, TMCO1, AASDHPPT, RACK1, ELF5, ASB4, TBC1D9, DNPH1, ENDOU, RPL39L, LOC100170939, MTCL1, ACTN4, CAPG, COPB2, FERMT2, HMG20B, ASF1A,
GAS2, ATRAID, CALY, MYO1F, LINC01565, PRDX6, ELK4, ADRA1A, RFX5, IDUA, HOXA11, CHD3, METTL4, LINC00574, BGN, CLN3, DNAJC4, ARAP2, ALDH3A1, IL21R, ASXL2, PRL, ABL2, FBXO11, EBAG9,
TMEM258, ARB2A, POP4, RPAP1, DPF2, ANGPT2, NOC2L, ADAM17, HFE, B3GALT1, AGPAT4, CYLD, DNAI2, DMAC2L, ARHGAP25, XBP1, TNFAIP8, ALOX5, CRISP3, HLF, BNC2, CRYBB1, GAPDH, FXYD7, P3H2,
AHNAK, OGT, HLTF, AGER, CD8A, KCND3, CD86, CDHR1, CD63, IL16, CASP3, CAPZA2, DNASE1L1, DSP, HOXB8, CPA4, DNAH17, USP14, CASP1, ANKRD12, CREB1, GNPDA1, CRK, AIMP2, BBS4,
EP300
